LJP006 MCF10A 24H-selumetinib-0.37
Homo sapiens, Enrichr library LINCS L1000 Chem Pert

Set type: genes differentially expressed after treatment with a drug or compound
Resource: https://clue.io/

Up-regulated or higher (155):
MEIS1 TOB1 PNRC1 ABHD4 BST2 AHNAK DNAJB2 ABLIM1 TCEAL4 GAA IFI27 FLNA ACTG2 AKR1C3 IL18 MYL9 ORAI3 IFITM1 SH3BGRL KLF4 CLU H2AC6 OSMR H2BC12 RPL31
BNIP3L TPD52L1 HBB GABARAPL1 LAMP2 DCN S100A14 WNT5A DHX40 SLC1A1 AHNAK2 SORBS1 HCAR3 GSTM3 SCNN1A ZBTB16 ACKR3 VAMP8 SYNE2 RARRES1 CFB WIPI1 GSN WBP1L CBLB
STAT3 CYB5A STS TMT1A GSE1 PAPSS2 PKP2 CXADR FXYD3 TPM1 ITGB4 OLR1 ZMIZ1 SERPINF1 REEP1 FILIP1L EFEMP1 THAP11 CAP2 CD9 SULT1A1 SLC15A2 GSTZ1 VAV3 KYNU
TRIM16 RASSF2 SPTSSA SOD2 FBLN1 TSC22D3 ISG15 NUPR1 RETREG1 PF4 BTG1 TRIM22 H2BC5 ZSCAN31 KRT4 FOSL2 ADIRF CARMIL1 CAPN1 SFN DDR1 DHCR24 ANXA4 CAVIN2 KRT19
RARRES2 PLXNB2 AKR1C1 CRIP1 SCGB1A1 RAB25 C1R TGFBR3 SYBU C3 SEL1L3 HSPB1 LTBP1 S100A4 TTC39A KRT8 ENAH RGS2 PDCD4 RSRP1 MXI1 YPEL5 CRYAB CFD TNNC1
NEBL STK26 MME TRIM29 SPATA20 GLUL HSPB8 MVP DLG5 MUC1 CTSD FABP3 TXNIP IL1B SPINT1 EFNA1 AKR1C2 DSP PPL TCEAL1 PYCARD GPNMB NAT1 MTSS1 CSTA
APPBP2 CYP4B1 MARCHF2 NDRG1 TM7SF2

Down-regulated or lower (149):
ANO1, ANP32B, ANP32E, ASF1B, ASPM, AURKA, AURKB, BIRC5, BRCA1, BUB1, CCN1, CCNA2, CCND1, CCND2, CDC20, CDC25A, CDC6, CDCA3, CDCA8, CDK1, CEACAM1, CENPA, CENPF, CENPU, CEP55,
CHST2, CKS1B, COTL1, CSE1L, CXCL1, DBF4, DHFR, DLGAP5, DONSON, DTL, DUSP4, DUSP6, EGR1, EGR2, EGR3, EREG, ESPL1, ETV1, ETV5, EXO1, EZH2, FANCG, FEN1, FOS, FOSL1,
FOXM1, GABBR2, GAL, GEM, GGH, GINS1, GINS2, GTSE1, H2AZ1, H4C3, HBEGF, HHEX, HJURP, HMGA2, HMGB1, HMGB2, IER2, IER3, IGHM, IGL, IL13RA2, ITGB5, KIF14, KIF18B, KIF20A,
LBR, LIF, LIG1, LMNB1, LTF, MAD2L1, MCM10, MCM2, MCM3, MCM4, MCM5, MCM7, MELK, MKI67, MMP9, MYBL2, NAV3, NCAPG, NCAPG2, NCAPH, NDC80, NEIL3, NETO2, NT5E, NUP98,
ORC6, PARP2, PCLAF, PDE4B, PHLDA1, PHLDA2, PLK1, POLE2, POSTN, PRC1, PTTG1, RAC2, RACGAP1, RFC2, RFC3, RFC5, RNASEH2A, RRM1, RRM2, RUBCNL, SERPINE2, SH2B3, SHCBP1, SLC20A1, SMC4,
SNRPB, SPDL1, SPRY2, SPRY4, STEAP1, STX1A, SUV39H1, TACC3, TIPIN, TMEM158, TMEM97, TMPO, TOP2A, TPX2, TRIP13, TYMS, UBE2C, UBE2S, UPP1, USP1, VIM, VRK1, YKT6, ZWINT
